Gene list: CCNK HCT116 knockdown GSE56788
Species: Homo sapiens
Database: Enrichr library RNA-Seq Disease Gene and Drug Signatures from GEO
Study: GSE56788
Set type: genes differentially expressed between conditions of a GEO RNA-seq study
Resource: http://www.ncbi.nlm.nih.gov/geo/

Up-regulated or higher (496):
AC010970, ACLY, ACO2, ACSL5, ACTN1, ACTN4, ACTR1A, ACTR3, ADD1, ADGRF1, ADI1, ADRM1, AGO1, AGO2, AGPAT5, AGPS, AHCY, AHNAK, AHSA1, AKAP12, AKT1, ANP32B, ANXA1, ANXA5, AP1S3,
AP2B1, ARF1, ARF4, ARL6IP1, ARPC2, ATP13A3, ATP1A1, ATP1B3, ATP2A2, ATP5F1B, ATP6V0B, BAG3, BCLAF1, BMS1, BPTF, BRD2, BSG, BTF3, BUB3, BZW1, BZW2, CACYBP, CALM1, CALM3, CAP1,
CAPN1, CAPN2, CAPRIN1, CARM1, CAST, CCDC47, CCNI, CCT5, CCT7, CD164, CD44, CD59, CD81, CDC42, CDC5L, CDCP1, CDK12, CDKN1A, CEP170, CERS6, CFL1, CHD4, CHUK, CKB, CLIC4,
CMPK1, CNBP, COLGALT1, COPA, COPB1, COPS2, CORO1C, CS, CSDE1, CSE1L, CTNNA1, CTNNAL1, CTNND1, CTR9, CTSC, CYFIP1, CYRIB, DAP, DDB1, DDX1, DDX24, DDX5, DHX9, DIAPH1, DIP2B,
DIS3, DKK1, DLD, DNAJA1, DNAJC10, DNAJC3, DNMBP, DNMT1, DPY19L1, DR1, DSTN, DUSP4, DUSP5, DUSP6, DYNC1H1, ECPAS, EFTUD2, EHD1, EI24, EIF2S1, EIF3A, EIF3B, EIF4A1, EIF4G1, EIF4G2,
EIF5A, EIF5B, ELK3, ELP1, EPRS1, EREG, ERLIN1, ERRFI1, ESYT2, ETF1, EXT2, F2RL1, FERMT1, FKBP1A, FLNA, FLNB, FNDC3A, FOSL1, FSCN1, FTH1, FURIN, FUT8, GAPDH, GBF1, GDF15,
GLUD1, GMFB, GNA11, GNAI2, GNAI3, GNB1, GNG12, GNG5, GOT1, GOT2, GRB2, GTF2I, H2AZ1, H3-3A, H3-3B, HACD3, HAPSTR1, HAS3, HDGF, HDLBP, HEXIM1, HIF1A, HINT1, HIPK2, HK1,
HMGA1, HMGA2, HMGB1, HNRNPAB, HNRNPR, HNRNPU, HPCAL1, HSP90B1, HSPA1B, HSPA4L, HSPA5, HSPA8, HSPH1, HYOU1, IER2, IGF2BP3, ILF2, IPO5, IPO7, IPO8, IQGAP1, ITGA3, ITGA6, ITGB1, ITGB4,
ITPRID2, ITPRIP, JPT1, JUP, KHSRP, KIAA1191, KIF1B, KIF5B, KLF5, KLF6, KPNA2, KPNA3, KPNB1, KRR1, KRT19, LAMA2, LAMB3, LAMC2, LAMP1, LASP1, LDHA, LMNA, LMNB1, LRBA, MACF1,
MACROH2A1, MALL, MAPK1, MAPK6, MAPKAPK3, MAPRE1, MARF1, MBTPS1, MCM2, MCMBP, MDM2, MET, MFN2, MKI67, MORC4, MORF4L1, MSN, MT-CO1, MT-CO2, MT-CO3, MT-CYB, MT-ND1, MT-ND2, MT-ND3, MT-ND4L,
MT-ND5, MT-ND6, MT1E, MT2A, MTCH1, MTDH, MTMR2, MTOR, MTPN, MTRNR2L1, MTRNR2L10, MTRNR2L12, MTRNR2L4, MTRNR2L6, MTRNR2L8, MYH15, MYL12A, MYL12B, MYOF, NAMPT, NAP1L1, NCAPG, NDRG1, NGRN, NIBAN2,
NMD3, NOLC1, NOMO1, NOMO2, NOMO3, NOP2, NPM1, NPM3, NR2F2, NRAS, NRBP1, NSF, NT5E, NUP188, OAT, OAZ1, ODC1, OSBP, OSBPL8, P4HB, PABPC1, PABPC4, PAK2, PARP1, PCNA,
PDCD11, PDIA3, PDIA6, PDS5A, PEBP1, PFN1, PFN2, PGAM5, PGD, PHLDA1, PHLDA2, PICALM, PITPNC1, PITRM1, PKM, PLAU, PLAUR, PLCD3, PLEC, PLEKHB2, POLR2A, POM121, POM121C, PPA1, PPIB,
PPP1CB, PPP2CA, PPP2CB, PPP2R1A, PPP4R3A, PPP6R1, PRKACB, PRKAR1A, PRKAR2A, PRPF40A, PRPF8, PRRC2C, PSAP, PSMA1, PSMA6, PSMB7, PSMC1, PSMD1, PSMD11, PSMD14, PSMD2, PSME4, PSPC1, PTDSS1, PTMA,
PTMS, PTP4A1, PTP4A2, PTPA, PTPRF, PXN, PYGB, RAB10, RAB1A, RAB6A, RAB7A, RAC1, RAN, RANBP2, RBM12, RESF1, RHOA, RHOB, RIOK3, RNF11, RPL39, RPL41, RPN1, RPN2, RRBP1,
RRM1, RSL1D1, RTN3, RTN4, S100A6, SBDS, SDC4, SDCBP, SEC23B, SEC24D, SEC61A1, SEH1L, SELENOT, SERBP1, SERPINE2, SET, SF3A1, SF3A3, SFN, SFXN1, SH2B3, SH3GL1, SH3KBP1, SKP1, SLC16A1,
SLC39A6, SLC4A7, SMARCA5, SMS, SMURF2, SNRNP200, SNX3, SOX4, SPAG9, SPATS2, SPOP, SPTBN1, SRCAP, SRP68, SRP72, SRP9, SRXN1, SSH1, SSR3, ST13, STK39, STMN1, STMN3, STRAP, STT3B,
SUB1, SUGT1, SUMO2, SURF4, SYNCRIP, SYTL3, SZRD1, TAF7, TAGLN2, TCP1, TERF2IP, TFRC, TM9SF2, TMCO1, TMED7, TMEM123, TMPO, TMSB10, TMSB4X, TMX1, TOMM34, TOP1, TPM3, TPM4, TPR,
TPT1, TPX2, TRIB1, TRIP12, TSC22D1, TUBA1B, TUBA1C, TUBB, TUBB3, TUBB4B, TWF1, TXN, TXNDC5, UBC, UBE2C, UBE2D3, UBE2H, UBE2I, UBE2K, UBE2L3, UBE3C, USP24, USP7, UTP4, VAPA,
VARS1, VASP, VCP, VDAC1, VDAC2, VGF, WBP11, WDR1, WNK1, WSB2, WWTR1, XPO1, YAP1, YBX1, YBX3, YLPM1, YWHAB, YWHAE, YWHAQ, ZBTB38, ZFP36L1

Down-regulated or lower (496):
LTBR, NARS1, GNL3, C19orf48P, COX5B, ABCF2, PPDPF, C1QBP, PCK2, NUCKS1, RNF167, CBX5, FTSJ3, MYO19, CPNE3, BIRC5, HSPE1, NSD2, SUPT4H1, LAPTM4B, CCNB1, CMTM4, DHRS2, XPOT, C11orf98,
DYNC2I2, RPS21, SLC6A8, EZR, RPL36A, CFAP97, NOP53, AURKB, RAP1GAP2, SRSF1, CCNG1, SYNGR2, DNAJC14, ENAH, RNF40, RPL24, RPL7A, NBR1, CPSF2, CCT6A, ACTR2, JTB, CCDC124, HSPD1, RPL27A,
FAT1, MRPL49, RCC1, PLPBP, RUVBL2, ACACA, NACC1, SLC1A5, SRPRA, TNS3, GCN1, SLC25A10, RPL14, RPS2P5, RPL9P8, UBXN1, EBNA1BP2, TPM2, DEK, POLDIP2, PKN1, ZWINT, DNAJA3, CYP24A1, NTSR1,
EIF2S3, RPS20, RPLP1, SLC29A1, PLOD1, RPS14, IFI30, CDC20, ATP5MC1, MRPS7, OXA1L, RPS24, LGALS3BP, HMGB2, RPS29, LY6E, ASNS, INSIG1, DDX56, PAICS, ZNF704, EIF4B, HLA-A, TRIM2, APEX1,
BRCA1, RACK1, RPL3, DCAF7, SORD, CEP55, SYMPK, SLC25A11, MCM6, GRK6, YWHAZ, ARHGDIA, RFC5, PHLDB2, MT-ATP6, THRAP3, HSPB1, RPL30, CDK4, NCAPD2, RPL27, HNRNPA3, ZMAT2, ALDH1A3, UBTF,
PSMC3, LGALS1, SNX17, PSAT1, CTSB, NLE1, AMOTL2, EIF4A2, C8orf33, RPS8, RPS17, ATP5MC2, SHMT2, CDK6, SLC25A5, UHMK1, SETD7, SLC25A1, TUBG1, MRPL12, BCL2L1, RMND5A, RPL4, ALDOA, RPL26,
CXCL16, RPL23, RPS9, PTGES2, MALT1, HMGCS1, AZIN1, TIMP2, UBA52, FUBP1, CNP, MCM7, HNRNPD, RPL35A, MDK, CDH3, EIF3D, CCDC117, CBX6, SAPCD2, CYCS, PPP1R10, MIB1, RPS3, PPP1CC,
MRPL45, DAZAP2, GPX1, PRRC2B, RPL13, POLR2E, EHBP1L1, DBNL, LARS1, TK1, RPLP0, SNRPD2, KIF1C, RPS12, WDR6, IPO4, RETREG2, NELFE, RPS2, POLD2, RPS10, PNRC2, RPL28, PRPS2, HNRNPC,
CALR, H1-0, MLF2, POLE3, RRM2, PDP1, ADSL, PSMB5, RPL18A, LONP1, ANXA3, ARHGAP29, MYH9, LSM4, ZDHHC20, RPS27A, HNRNPL, RPL12, RPL29, RNASEH2A, MRPS16, RABGGTB, TTLL12, PGAM1, KITLG,
CIZ1, RPL23AP42, MYBBP1A, RPL22L1, ZNF207, GRINA, CRABP2, RPS26, NOP9, RHOBTB3, HSP90AB1, ESYT1, TSR1, IARS1, TMED9, COX7C, PRMT5, UHRF1, TNNT1, NUCLEOLIN, SCD, SRM, CYC1, USP22, RPL8,
CANX, KRT8, CDC25B, XRCC6, LRPPRC, DHFR, RPL37A, GANAB, CRK, IRAK1, THBS1, RPL19, RPL13A, FARSB, DCAF1, RPS4X, RPL17, KRT18, KDELR1, RPS16, ADCY3, AIF1L, TUFM, UBE2S, FLNC,
TOP2A, DCP2, FASN, MDC1, SMARCD2, BUB1B, OGA, GPS1, EEF1D, RBM3, RPS27, EIF3K, SNX5, NFE2L1, RPL6, SHC1, FXR1, SLC1A3, RPL10A, SLC7A2, COPZ1, PRDX2, GEMIN4, PPP1R15B, FKBP4,
MRPL20, SMARCC1, SLC38A1, GMPR2, EPN1, DVL2, MYL6, RPL15, SLC7A5, SLC2A1, BCKDK, TPI1, STC2, TUBA4A, TOMM6, UBB, CD151, JMJD8, GPX4, ALYREF, ENO1, PKMYT1, RBBP4, POLR2H, MCM4,
UBQLN4, LTAP1, FAM120A, ATP5PD, MAGEB2, RAD23A, RPS19, CCT3, BANF1, ZNF740, MRPL43, MYO1C, RPL7L1, APEH, CDK2, PTGES3, PHGDH, GART, ANP32E, EIF6, DCBLD2, DEPDC1, CDC6, EEF1G, DHCR7,
FARSA, MLLT6, EIF5, RPL31, MIF, FDFT1, MCM5, CDC42EP1, DBN1, EIF4A3, SLC25A6, FADS1, APRT, CLDN7, PSMC5, MLX, RPS28, NUP58, CNOT6, ASF1B, FTL, RPSA, RPS11, PRR13, SSU72,
RPRD1A, GSTP1, RPL32, XRCC5, ERCC2, G6PD, NRDC, RPL10, CAV1, RCN1, GCAT, RPL18, TRIM28, DAG1, RPS23, SQSTM1, MRPS27, NUCB1, WDHD1, IFRD2, EIF2AK1, HNRNPA1, CSNK2B, CAD, SLC7A1,
EEF1A1, LDHB, E2F4, RANGAP1, SIGMAR1, GNS, DDX18, YARS1, SLC16A3, PSME3, SLC3A2, DARS1, CCNK, PTEN, RRP1B, TMEM97, ATF4, IMPDH2, EEF1A2, WDR77, TAF15, RPL9, PREB, RPS5, TBC1D9B,
MLST8, RPS3A, DRAP1, NIPSNAP1, OGDH, MTHFD2, TBL2, ARHGAP35, CNOT1, PPP1R9B, DDR1, PM20D2, RBM15B, FLOT1, PAFAH1B2, RPS25, BRI3BP, SMARCC2, EXOC7, KNSTRN, MEA1, SELENON, NAXE, RABEPK, ACTG1,
TASOR, RAB13, PVR, DLG5, MCM3, ALDH1B1, HMGN2, PYGL, CDT1, PRDX5, EHD2, XBP1, APH1A, DDT, CHTF8, DHRS3, RPL23A, ABLIM1, HNRNPA2B1, COPS6, TOMM22, CPSF3, WARS1, HMGN1, AXL,
RPS13, NONO, TRAP1, RRP7A, PYCR1, DFFA, RPL7, SREBF2, DDIT4, DNAJB1, RPS6, EEF2, RPS18, MARS1, GTF3C4, MRFAP1, ANXA2, CD63, SERF2, USO1, CBX3
